Cell-essential genes in 4T1
Mus musculus, BioGRID ORCS

Cells: 4T1 (Breast Adenocarcinoma Cell Line)
Setup: Timecourse, 25 Days
Phenotype: cell proliferation
Library: mTKO (mouseTKO) (CRISPRn, knockout, Cas9)
Format: Pool, negative selection
Genes scored: 19466
Analysis: BAGEL
Hit criterion: Score.1 (Bayes Factor) > 5.0
Study: Lawson KA (2020), PMID 32968282

Hits (1888):
Dkc1 Cct3 Supt16 Ftsj3 U2af1 Ruvbl1 Pafah1b1 Bcs1l Eef1a1 Tfrc Wdr7 Cenpm Nle1 Ppat Birc5 Psma3 Emg1 Erh Fcf1 Cct4 Tubb5 Smu1 Dph6 Rad51 Slc7a6
Polr1d Atad3a Cct2 Qars1 Top3a Ruvbl2 Cct7 Fen1 Rpl10 Cars2 Polr3h Rabggtb Eif5a Brf1 Ncbp2 Lipt2 Sod2 Gtpbp4 Hspd1 Mre11a Krr1 Rpl13 Nedd8 Mad2l1 Smc4
Nol11 Bub3 Wdr73 Cct5 Gpn3 Ddx54 Nars2 Ube2i Exosc4 Utp4 Haus1 Rad9a Thg1l Aars1 Tubg1 Magoh Exosc7 Atp1a1 Rack1 Hus1 Snrnp200 Eif2b2 Eif6 Prmt1 Vcp
Gfpt1 Tsen54 Psma7 Ybey Isy1 Polr1c Nip7 Phf5a Cse1l Snrpg Aurkb Lrr1 Bub1b Ggps1 Cpsf1 Dhx33 Banf1 Mettl1 Efl1 Pmm2 Ddx10 Naa15 Polr2h Zfp407 Polr3a
Kdsr Mrpl20 Atp6v1e1 Polr3c Ndor1 Ccnk Pwp2 Psmg3 Dolk Hyou1 Polr1b Vps25 Yars2 Paics Rps14 Cct8 Slc7a5 Kif4 Ppp2ca Rps16 Pcid2 Eif4a1 Polg Psmb5 Tamm41
Trmt10c Ssu72 Mcm7 Dtymk Eif3f Iscu Mvd Sepsecs Nol6 Rpia Lonp1 Psmd1 Eif2s1 Rps20 Cenpo Cenpn Vars2 Psma6 Anapc11 Hnrnpu Sf3a3 Ddx49 Prc1 Qrsl1 Mettl16
Utp23 Nat10 Psmc5 Cstf1 Itgav Nudt21 Atp5f1a Rpl11 Psmb6 Dhdds Oxsm Wdr74 Mybbp1a Actb Phb2 Rnmt Ercc2 Pcna Smc3 Utp15 Cox4i1 Xab2 Psma4 Exosc5 Hscb
Clp1 Ubl5 Ddx20 Ppan Chek1 Eif3d Eif5 Srsf1 Hdac3 Hars2 Fbl Hars1 Pyroxd1 Pold3 Rfc5 Dnm2 Mphosph10 Snupn Mtor Dtl Rac1 Rngtt Naa20 Copg1 Mrpl17
Armc7 Hemk2 Psma1 Dcaf1 Rps13 Atp6v1a Tut1 Pfn1 Prpf38b Letm1 Shq1 Rps5 Mrto4 Gmps Txnl4b Gmppb Eftud2 Ercc3 Supv3l1 Polr2e Mcm2 Mrpl43 Ears2 Chordc1 Polr2l
Spc24 Umps Cenpp Slc35b1 Psma5 Aldoa Ccnb1 Dnaaf5 Atp6v0c Psmd4 Polg2 Trmt6 Rpe Wdr33 Ngdn Mrps21 Virma Ndrg3 Atp2a2 Imp3 Polr1g Timm44 Dars2 Nrf1 Isg20l2
Ciao2b Mtpap Rcl1 Tbcd Xrcc3 Dut Dohh Ak6 Nup93 Trmt112 Rpsa Snrpd3 Pelo Taf1c Ubtf Rbx1 Slc25a3 Nfs1 Rps2 Rsl24d1 Psmg4 Wars2 Tti2 Adsl Alg2
Mrps27 Prmt5 Actr10 Wdr55 Dnm1l Naca Cdc16 Anapc1 Dmxl1 Ddx59 Hnrnpk Lipt1 Sod1 Spc25 Dph5 Exoc3 Tcp1 Hsd17b10 Dhx9 Dync1h1 Snrpe Rpl8 Psmb7 Ube2n Tsen2
Yars1 Txnl4a Pgk1 Etf1 Prelid1 Dclre1b Triap1 Rpl23 Tfb1m Cdk1 Eif3i Mepce Rpl7a Uba1 Lsm3 Snapc5 Dhfr Cad Pnkp Arl2 Tma16 Mthfd1 Atp6v0d1 Nifk Ctr9
Ufd1 Luc7l3 Mms19 Psmd13 Mcrs1 Tsr1 Dhx15 Psmb1 Ppil4 Dctn6 Ncbp1 Rpa3 Rpp21 Kntc1 Gtf2h3 Rpain Sacm1l Sf3b5 Ndufs2 Ykt6 Mecr Yae1d1 Rpp40 Ss18l2 Hmgcs1
Rpa1 Zbtb8os Seh1l Rps3 Pgd Eef2 Prim2 Itgb3 Tsg101 Gpn1 Copz1 Trappc5 Ndufb9 Fars2 Slc3a2 Ppp4c Actl6a Iars1 Pggt1b Prpf38a Aars2 Gfm2 Pelp1 Top2a Smc1a
Psmb4 Cnot3 Farsb Kpnb1 Kars1 Rps11 Cfap298 Trmu Copb2 Mrpl42 Atp6v1b2 Hnrnpl Gpi1 Rrp36 Gtf2h2 Dbr1 Exosc3 Mrpl37 Utp6 Srp9 Rpl35a Rnaseh2b Kat8 Ciao3 Tyms
Cdc45 Polr2c Rpl13a Ppa1 Actr6 Rps19 Nol10 Tango6 Rae1 Eif2b3 Pars2 Topbp1 Nubp1 Atic Ncapd2 Rbm22 Haus7 Mettl14 Hcfc1 Atp6v1g1 Haus5 Rfc3 Skic8 Psma2 Numa1
Ahcy Rab7 Sf3a2 Wdr18 Cdin1 Exosc2 Mars1 Chaf1b Pkm Alg1 Rnasek Cenpw Lsm10 Polr3b Scap Polr1a Hinfp Ddx47 Tsr2 Impdh2 Crnkl1 Ctdp1 Bud23 Eno1 Oip5
Uri1 Copa Ddx1 Cinp Phb1 Eif3g Mrps2 Gtf2b Eif2s3x Mrps30 Mcm6 Bud31 Nol9 Heatr1 Tln1 Pno1 Zmat5 Emc3 Prpf8 Mrpl35 Wdr1 Pmf1 Cdk9 Afg2a Rpl4
Actr2 Xrn2 Tcof1 Gins3 Rpl24 Rps7 Myh9 Terf1 Eif4e Bccip Smc2 Strip1 Dnaja3 Chmp4b Suds3 Tada2a Rcc1 Pop4 Psmd6 Pfdn5 Nup43 Msto1 Slc35a1 Cdipt Vps13d
Pnpt1 Cops3 Toe1 Coasy Ran Smc6 Ddx19a Ddx55 Mtrex Sf1 Cenpi Ctnnbl1 Mvk Xpo1 Terf2 Mrpl12 Rpl10a Hspa9 Strap Cdk7 Pes1 Taf1a Wdr82 Glrx5 Mrpl57
Rangap1 Tmx2 Wdr12 Eif3c Psmd3 Wdr5 Nup205 Racgap1 Tbcb Pdcd7 Ddx18 Psmb2 Sars1 Vhl Gins4 Sys1 Ints11 Rfc2 Npat Cmas Pdcd11 Nop58 Dap3 Vps35 Snrpd2
Tmem258 Pomp Stx5a Ppp1r8 Gcn1 Polr1e Gnb1l Rpl19 Derl1 Pak1ip1 Eral1 Mrpl15 Rfk Fh1 Trappc11 Mrps11 Elp4 Snapc3 Polr1f Dhx35 Nsmce1 Prpf19 Elp6 Thoc3 Osgep
Rbbp4 Cebpz Arfrp1 Dhodh Nubp2 Myc Ddx28 Uqcrc2 Cdc73 Tpi1 Bysl Ttc4 Nsl1 Aasdhppt Tonsl Tefm Elp2 Eif3b Smc5 Lamtor1 Snrpd1 Rpp30 Mms22l Cenpa Rpl7l1
U2af2 Las1l Tubgcp4 Bms1 Gart Lage3 Cops2 Rad1 Ap2s1 Bub1 Fau Mettl3 Dnaaf10 Rtcb Cpsf6 Eif3m Tbl3 Wee1 Snrnp25 Pfas Trappc4 Mak16 Tbce Psmc6 Sfi1
Gins1 Slc7a1 Samm50 Iars2 Ccdc86 Tbca Mob4 Naa50 Urod G6pdx Coa7 Mrpl13 Thap12 Psmd12 Csnk2b Eif1ad Ldha Lamtor2 Atp5f1b Dlst Mogs Gapdh Gemin4 Romo1 Rtn4ip1
Sco1 Mrpl48 Uba3 Supt4a Tomm70a Mcm5 Napa Taf13 Kif23 Lsm2 Slc25a51 Snrpa Srp14 Rsl1d1 Polr2i Aurka Zwilch Pole2 Ipo11 Grb2 Mrpl3 Thoc2 Prorp Ptpa LTO1
Nup160 Ctps1 Ankle2 Rad51d Wrap53 Pdcd6ip Mrpl49 Lsm8 Prpf6 Snrnp70 Wdr75 Ndufb11 Cpsf3 Ak2 Trmt61a Ncapg Sf3b4 Exosc9 Sec22b Ap2m1 Gins2 Rps15a Pmpcb Gtf2h1 Abcb7
Slc2a1 Stil Arpc4 Gpn2 Rrp12 Mrpl24 Ndufa1 Vrk1 Kansl1 Pola2 Rps21 Wdr77 Ptcd3 Polr2g Parn Rad17 Psmg2 Dhps Psmd2 Dnttip2 Wdr43 Utp20 Dctn4 Sf3a1 Ddx6
Smarca5 Sdad1 Mrpl41 Ltv1 Nelfb Haus6 Rpl28 Mtg2 Slc16a1 Slc25a26 Ect2 Ppwd1 Mcm3 Naa25 Ogdh Atp5f1d Guk1 Gpx4 Rbbp6 Mrpl27 Nsmce3 Upf1 Aqr Mrpl4 43715
Cltc Coq4 Sbds Gatb Nsmce2 Ebna1bp2 Tars2 Ndufaf5 Atr Mrps22 Spring1 Tnpo3 Cenatac Psmc4 Sae1 Mocs3 Nop2 Cdc26 Rpp38 Pmvk Rpl18a Adat2 Psmc3 Tufm Ndc80
Sec61a1 Pdss2 Hsp90b1 Smg5 Fasn Rrm1 Atp5po Nus1 Cdc27 Nckap1 Eefsec Pop7 Dmap1 Atp6ap2 Sephs2 Npm1 Exosc8 Cemip2 Rpn2 Slc4a7 Utp18 Ndufs5 Adat3 Cpsf2 Wdr3
Traip Cenpu Cog5 Ssrp1 Mis18a Mrps15 Knl1 Rfc4 Tubgcp2 Twnk Lsm7 Cox20 Chchd1 Aamp Ahctf1 Psmc1 Nxf1 Rrp7a Pold2 Rtraf Prpf4 Zpr1 Nsf Mis18bp1 Uba2
Taf5 H2az1 Rpl27 Farsa Rbbp5 Ciao1 Txn2 Cox6c Rad51c Rars1 Mrps5 Ppa2 Wdr83 Ttc27 Ndufa2 Dsn1 Vps29 Brf2 Slc25a32 Preb Copb1 Dcaf13 Snrpb Capzb Usp39
Prim1 Dctn5 Ppp1cb Mrps25 Rpl38 Incenp Rnaseh2a Nmd3 Dhx36 Ndufaf3 Ssbp1 Slc25a19 Slc38a2 Brix1 Acaca Mcat Rbm25 Pstk Mrpl39 Atp6v0b Arcn1 Gnl2 Rps25 Spcs3 Acly
Imp4 Ints14 Gemin6 Mrpl53 Kdm8 Mipep Rpn1 Sympk Ppp2r1a Psmd11 Mcph1 Abt1 Serbp1 Mars2 Cap1 Prelid3b Rpp14 Vmp1 Rps8 Fpgs Cenph Trappc8 Nhp2 Rps26 Rps29
Ttf1 Ndufa13 Pgs1 Nudcd3 Rps9 Timmdc1 Metap1 Zfp622 Ipo13 Mis12 Sap30bp Hspa5 Pop5 Cyc1 Dis3 Uhrf1 Pik3ca Nae1 Pold1 Srbd1 Gars1 Med26 Mrps6 Ndufaf7 Trmt5
Mios Ttc1 Polr3k Mcm4 Ddx11 Mrpl11 Timeless Plk1 Chmp6 Plrg1 Cfdp1 Sap130 Anapc10 Lias Mrpl2 Atpaf2 Zfp830 Rpf2 Haus4 Rpl27a Rrp1 Ppil2 Zwint Taf2 Orc5
Rpf1 Dimt1 Arhgef7 Kri1 Uso1 Ctcf Rbm14 Ints1 Dpagt1 Cul2 Pprc1 Zrsr2 Fermt2 Cops6 Mtrr Abce1 Tomm40 Trub2 Rpl31 Elac2 Ccnq Dld Mrpl18 Trappc1 Mtrf1l
Mrpl23 Thoc1 Rpl14 Shmt2 Cdc5l Psmd8 Pkn2 Sf3b2 Zcchc9 Dars1 Cops4 Mrps14 Dnajc13 Mrpl46 Kansl2 Kif18b Ddb1 Rpl37a Wdr25 Thap11 Tubd1 Rrn3 Mtg1 Ythdc1 Slu7
Nup85 Gps1 Rnf113a1 Cactin Yeats4 Sf3b6 Gnpnat1 Mrpl45 Acd Cdca8 Yrdc Wdr24 Cenpk Cops5 Crls1 Sephs1 Ska2 Sem1 Cog6 Csnk1a1 Psmb3 Isca2 Scfd1 Rcc1l Paf1
Chuk Usp36 Elp5 Nubpl Dnajc17 Sec13 Ints4 Kif20a Fntb Polr2f Cstf3 Ptpn11 Rps28 Nelfcd Utp3 Arl1 Rnaseh1 Cenpl Nop9 Dr1 Nob1 Bard1 Rnf20 Xpr1 Mrpl50
Pole Nucleolin Ngrn Ccnd1 Mtss1 Clns1a Tiprl Mrps12 Med20 Rpl12 Pgam1 Alg5 Nploc4 Ddx24 Ndufb8 Cfap20 Wdr36 Tex10 Yipf5 Haus2 Isca1 Timm50 Mrpl21 Nars1 Grpel1
Taf11 Yju2 Srrm1 Atp6v1f Rad50 Mrps16 Gnl3 Recql4 Skp1 Pdss1 Uqcrfs1 Pkmyt1 Mrpl19 Anapc4 Igbp1 Polrmt Nelfa Cnot10 Ddx21 Coa6 Rps4x Ccnh Smndc1 Rtf2 C1d
Sbno1 Unc45a Psmd14 Rptor Nrdc Rab10 Get1 Tars1 Get3 Larp4 Donson Polr2j Acad9 Cep55 Dnlz Atp6ap1 Dna2 Rprd1b Tinf2 Gtf2a2 Supt6 Timm13 Rpl23a Ccnb2 Lsm4
Mrpl55 Dph1 Ints13 Gtf3c5 Ndufaf1 Snf8 Espl1 Ecd Lars2 Foxred1 Nuf2 Rnf40 Sart3 Alg6 Atp5pb Top1 Snrnp27 Orc4 Cmpk1 Mastl Ppcs Wars1 Cdc42 Pam16 Prpf31
Sdha Eef1e1 Mterf3 Pgm3 Uqcrq Rpl17 Arf1 Pik3r4 Rpap2 Sdhb Ndufs7 Polr3f Bcas2 Mybl2 Dph2 Rft1 Mtr Ranbp2 Mphosph6 Utp11 Ndufs8 Dad1 Ppp1r7 Pwp1 Snrpa1
Ckap5 Mrpl47 Pfdn2 Rtf1 Orc6 Orc1 Prkra Eif2b5 Gspt1 Kin Cdc6 Ndufv1 Mrpl40 Ccne2 Trit1 Ndufv2 Snrnp40 Ptcd1 Tsen15 Gtf3c1 Mgat1 Pi4ka Ncaph Ercc6l Rpa2
Sde2 Iba57 Aagab Ndufab1 Gemin7 Rps12 Sf3b3 Rnaseh2c Polr3e Taf1b Srcap Dhx8 Lars1 Cdc123 Cox16 Gbf1 Slc25a37 Rnf4 Urb1 Mrpl44 Arih1 Ugp2 Rrm2 Fam32a Ttk
Atp2b1 Lin52 Kif14 Nol7 Nop14 Glrx3 Psmd7 Mrpl38 Med22 Atp6v1d Hbs1l Tkt Fignl1 Mrpl51 Dpy30 Timm22 Med11 Taf6 Grwd1 Osbp Bop1 Tsen34 Mrps18b Nbn Dynlrb1
Ppp1r12a Slc7a6os Bap1 Trnt1 Ppp1r35 Gtf3c3 Fbxo5 Dhx16 Eif2s2 Coq2 Dnajc2 Arf6 Haus3 Mbtps1 Cip2a Med8 Nudc Dusp12 Ier3ip1 Ska1 Cox5a Flad1 Eif3h Supt5 Lsm5
Dolpp1 Bora Nfyc Eif4a3 Ndufs1 Srsf2 Naa10 Sec63 Rpl7 Tardbp Ppp2r3c Fxn Coq8b Trappc3 Mthfd2 Eef1g Skic2 Foxm1 Esco2 Eapp Mdn1 Mrps24 Vps39 Ash2l Gfm1
Eif3e Zfp207 Slc30a9 Mtch2 Dync1i2 Hsd17b12 Ints8 Srfbp1 Nsmce4a Ccna2 Cars1 Fsaf1 Hgs Elp3 Cyfip1 Pabir1 Ipo9 Mrps33 Sp3 Cdk12 Rplp1 Dscc1 Ankrd11 Nrbp1 Atp6v0e
Ola1 Nup88 Tprkb Larp1 Rps17 Sptlc2 Nvl Snrpf Mrps7 Txn1 Cdc37 Ppie Nedd1 Ric8a Cox10 Thoc5 Tube1 Dnajc9 Chmp3 Gak Alg11 Polr1h Actr3 Alg14 Ddost
Hypk Mat2a Lcmt1 Ddx52 Alg8 Aifm1 Pcbp1 Sdhd Ints2 Lsg1 Atp6v1h Eme1 Ndufc2 Dhx37 Znhit2 Uros Nop10 Snap23 Fnta Caml Wdr48 Wnk1 Ap1m1 Eif2b1 Rbm28
Exosc1 Lig3 Rhoa Hjurp Uxt Katnb1 Sars2 Akirin2 Tmem41b Pabpc1 Mcmbp Lamtor5 Alyref Srp68 Zbtb11 Noc3l Ptma Fdps Ska3 Slx4 Nampt Ndufa10 Dctn2 Lig4 Gadd45gip1
Setd2 Exoc8 Cog1 Rpl30 Urm1 Arpc2 Med17 Rpl18 Phf12 Crcp Exoc4 Ticrr Got2 Fdxr Ndufa5 Ik Cnot1 Srp72 Anapc2 Cenpe Tfdp1 Gcat Lyrm4 Vps52 Ndufs3
Snrnp48 Taf12 Lin9 Spcs2 Ikbkg Surf6 Metap2 Snip1 Mrpl33 Naf1 Pdrg1 E4f1 Taf4 Brd1 Fdx2 Cox19 Coa5 Ddx39b Pgls Gabpa Atf7ip Cenpc1 Vma22 Wdr4 Psmg1
Mrpl30 Kti12 H2ax Rars2 Tfam Nop53 Rpl34 Rpusd4 Lamtor4 Brca1 Idi1 Gna13 Cnot11 Upf2 Sp1 Nolc1 Znhit6 Mideas Trir Cds2 Kat5 Coq3 Cmtr1 Mrpl52 Mtif2
Atrip Psmc2 Gtse1 Mrpl34 Rapgef1 Mrps35 Pdcl Pop1 Vars1 Ddx56 Atp5f1c Ercc4 Nup214 Brca2 Vps72 Elob Sugt1 Trim28 Rbm19 Rrp9 Ptpn1 Ndufb3 Card10 Gtf3c4 Hspa13
Sfpq Cog7 Ube4b Rbm39 Btf3 Zfc3h1 Rmi1 Snw1 Aurkaip1 Mrpl36 Sdhaf2 Rmp24 Coa3 Anapc13 Yeats2 Scyl1 Sdhc Chmp2a Ncaph2 Atp6v1c1 Pabpn1 Arglu1 Tnpo1 Xrcc6 Brap
Ddx41 Mrpl9 Polr2d Mrm2 Mrps9 Mtx2 Uevld Ipo7 Cwc25 Anapc15 Nom1 Trpm7 Brd2 Ganab Tubb4b Fam50a Uqcc1 Mfn1 Fcho2 Dctn3 Cdc23 Mrpl54 Ddx3x Tbp Atm
Pot1a Coq7 Gtf2h4 Spdl1 Nup62 Ist1 Snu13 Atp5mf Sp140l1 Ints7 Hlcs Mrpl10 Rpl26 Elp1 Coq6 Rgp1 Eif2b4 Ints5 Nadk2 Lmna Ddx42 Phf23 Pfdn6 Rps27 Nup133
Rbmx2 Kif11 Pmpca Srp19 Frs2 Mrpl22 Nutf2 Nop56 Ints9 Vps11 Mrps26 Max Ndufb7 Mrpl28 Inpp5k Vps33a Phax Gar1 Cdc50a Rps18 Tsfm Bod1l Coq5 Snapc1 Rabggta
Ogt Usp8 Clptm1 Mdh2 Vma12 Gtf2e2 Pus7 Noc2l Eprs1 Snrpc Rps19bp1 Cpsf4 Cwc15 Atp5pf Nup107 Cox15 Pcnt Rpl35 Exoc7 Meaf6 Zbtb35 Exoc2 Rps15 Tmem167 Fam98b
Anapc5 Rrp15 Igf1r Hspa8 Uqcr10 Xrcc2 Rpl32 Gtf2f2 Dennd4c Med4 Cdan1 Znhit3 Ccnf Puf60 Timm17a Vps16 Usp5 Snapc4 Urb2 Ecsit Rmi2 Rnf139 Mrps18a Blm Rrs1
Dmac2 Gpkow Atad5 Wbp11 Ccdc174 Mrps10 Noa1 Asap1 Gemin2 Ppp1r15b Pak2 Leo1 Txnrd1 Ndufb5 Micos10 Wrap73 Mthfd1l Rragc Steep1 Aatf Zw10 Qrich1 Ywhae Nfyb Dnajc8
Gale Ikbkb Uqcc2 Bcl10 Parg Mmachc Emc7 Gnl3l Slmap Cog3 Gatc Stip1 Dhx30 Tcea1 Adss2 Dhx38 Gls Ndufa9 Mrps18c Mrps34 Vps41 Zzz3 Tti1 Map3k7 Mesd
Nsa2 Dnajc11 Nfu1 Med27 Cox11 Palb2 Lasp1 Rtel1 Ppp4r1 Syf2 Rps27a Ndufaf4 Rpap1 Slc35a2 Cyb5r4 Prkrip1 Cycs Ppp1r10 Dgcr8 Srrt Timm9 Ndufa6 Cirsr Bcar1 Rpl5
Slc31a1 Msl1 Ube2m Rock2 Zeb2 Snrpb2 Cope Mad2l2 Ankrd17 Tpt1 Sf3b1 Ddx51 Nup155 Hccs Rbbp8 Setdb1 Mrpl14 Mims1 Sp140l2 Tial1 Kansl3 Rheb Sumo2 Fancm Hacd2
Fbxw11 Pdcd5 Zfat Ptar1 Exosc10 Htatsf1 Taf3 Utp14a Huwe1 Exoc1 Noc4l Chchd5 Eny2 Snrnp35 Wdr46 Rbsn Pik3c3 Rev3l Amd1 Dnttip1 Rps3a1 Kidins220 Kdelr3 Atp5me Ttc14
Sprtn Nmnat1 Spout1 Gtf3a Gng5 Fastkd5 Ppp1r11 Washc5 Esf1 Nup153 Dph3 Telo2 Mrps31 Rnf8 Ankrd40 Kat7 Gabpb1 Ndufa3 Ubr4 Vps18 Mrpl32 Atxn10 Dmac1 Sp140 Nsun4
Tgif1 Taf7 Rbmxl1 Timm23 Tomm22 Mid1 Ndufb6 Tgs1 Mau2 Srsf3 Pitrm1 Dctn1 Rad54l2 Med14 Mpdu1 Arpc3 Naa30 Bnip1 Gosr2 Ndufa8 Tpx2 Riok1 Cnot9 Setd1a Atp5pd
Cep97 Rpl37 Rbck1 Tor1a Rad21 Orc3 Rpl3 Zcchc8 Sptlc1 Mcm10 Ppp2r2a Rbm42 Brd8 Pinx1 Cog4 Wdr59 Chmp7 Ing3 Dda1 Fdft1 Ppil1 Mmadhc Ints3 Mrps23 Ilf2
Ndufb4 Nop16 Opa1 Efr3a Tedc1 Tecr Chchd3 Ybx1 Eif3l Ccdc93 Dpm3 Rpap3 Furin Cdk5rap2 Mus81 Vps45 Ddx27 Cyp11b2 Ddx23 Stxbp1 Mtbp Atp5f1e Polr3d Ncln Uba5
Usp16 Cept1 Dnajc24 Med31 Cbll1 Clcc1 Wwtr1 Ddi2 Med30 Ufc1 Lin54 Poc1a Tra2b
